ethanol rattus norvegicus gpl341 gse1996 chdir
Rattus norvegicus, Enrichr library Drug Perturbations from GEO 2014

Study: GSE1996
Set type: genes differentially expressed after treatment with a drug or compound
Resource: http://www.ncbi.nlm.nih.gov/geo/

Up-regulated or higher (231):
Thy1, Atp1a3, Eef1a1l1, CRA, Rbfox3, Mapk10, Phyhip, Prrc2b, Rnf187, Snap91, Sh3gl2, Mllt11, Ptms, Camk2b, Bsg, Caly, Ubr4, Hcn2, Prkcb, Camk2n1, Pfn2, Grin1, Pik3r2, Cdip1, Rab11fip4,
Prkcg, Gpc1, Mtch1, Metap1, Gnas, Gap43, Prpf8, Slc25a3, Chn1, Bcat1, Nnat, Sparc, Smarca2, Gapdh, Tecr, Pcdhga1, Wfs1, Sv2b, Atp6v1e1, Rasgrp1, Prkci, Spock2, Git1, Lmtk2, Ndufa3,
Cbx6, Disp2, C1qtnf4, Atp1a1, Cldn5, Nptx1, Cox8a, Cap2, Pcdhgc5, Snrnp70, Dynll2, Svop, Coa5, Prps1, Itih3, Canx, Nsfl1c, Btbd10, Mink1, Tom1l2, Rab6a, Aplp1, Rpl8, Nudt3, Syt11,
Meg3, Ppp3r1, Itm2c, Atp9b, Arhgef4, Atp5f1a, Rasgrf1, Pld3, Gpi, Copz1, Mdh1, LOC100361467, Eef2, Dpysl2, Rab5b, Cdh22, Got1, Tspyl4, Rab11b, Ptprs, Madd, Adgrb1, Ppp1r9b, Slc17a7, Glul,
Ywhaz, Ndufs2, Reep2, Vxn, Srsf2, Pdk2, Ppp2r1a, Rab2a, Tnk2, Hpcal1, Pde2a, Matk, Atp2a2, Ctxn1, Slc22a17, Pfkm, Slc25a22, Stx1b, Tspan7, Nrgn, Stmn4, Gja1, Snhg11, Prkar1a, Syp,
Ncdn, Atp6v1c1, Ap2m1, Faim2, Ckb, Eno1, Hpca, Polr3k, mt-Nd1, Rtn1, Sptbn2, Syn1, Eif4a1, Klc1, Rps27a, Scd, Mapt, Brinp1, Igfbp7, Pdha1, Eef1a2, Ddn, Tuba4a, Eno2, Srsf5,
Rabac1, Ubc, Fkbp8, Ptk2b, Tubb4b, Sptbn1, Brsk1, Dnm1, Gabbr2, Pnma8b, Cx3cl1, Opcml, App, Hk1, Kcnip2, Eml2, Stxbp1, Adgrl1, Atp6v1b2, Gls, Vamp2, Rac1, Tspan5, Gprin1, Rtn3,
Sptan1, Slc1a3, Arf3, Sirpa, Sncb, Apoe, Crip2, Ddx39b, Aldoa, Rpl34, Ndrg4, Rab3a, Plekhb2, Nsf, Ccn3, Mapk1, Egr1, Pcsk1n, Asrgl1, Snrpn, Tmbim6, Arf1, Gnb2, Hnrnpl, Cox4i1,
Isca1, Septin4, Gabarapl1, Rtn4, Clstn1, Mbp, Vsnl1, Cert1, Slc3a1, Slc25a4, Sqstm1, Dmtn, Fxyd7, Atp5f1b, Sirt2, Mrps25, Ttyh3, LOC100363838, Tacc2, Ina, Eif4h, Cox7c, Hapln2, Ddx17, Rpsa,
Snurf, Cfl1, Ube2i, Zbtb18, Pja2, Hsp90ab1

Down-regulated or lower (214):
Plp1, Itfg1, Cnih2, Ppp3r1, LOC100912222, Selenop, Dynlt3, Map2, Prkce, Gja1, Ptgds, Evi2a, Ndfip1, Plekhb1, Eef1a1l1, Ca2, Rpl6, Atp5mk, Tf, LOC679885, Stau2, Dnajc6, Vapa, Uqcr10, Ube2d3,
Fkbp1a, Htr2c, Pja2, Rpl32-ps3, Matr3, Pdia6, Ubb, Kifap3, Itpr1, Mdh1, Cnr1, Cpd, Tspan3, Nefm, Morf4l2, Rps17, Fth1, Sec61g, Fgf13, Gria2, Oaz1, Ppp3ca, Htra1, Lpar1, Fads1,
Sv2b, Eif4g2, Cldn11, Pgam1, Tmsb4x, Rpl41, Gsto1, Rpl37, Scoc, Selenof, Rps14, Ola1, Cdo1, Rnf13, Stag2, Fau, Cycs, Gda, Pdia3, Ywhaq, Rps7, Stard3nl, Nckap1, Trak2, Coxfa4,
Dusp3, Rps24, Ctss, Sdcbp, Gpm6a, Sub1, Mdk, Ap3d1, Cox7a2, Rpl27, Pgk1, Vps29, Arpc3, Sptbn1, Sumo2, Vps41, Uqcrc2, Gsta3, Cox6c, Klc1, Ptges3, mt-Nd2, Ids, Sparcl1, Psma1,
Igf2, Septin7, Tma7, Mal, Aqp4, Gpm6b, Atp5po, Timm8b, Eps15, Rpl28, Slc1a3, Sostdc1, H3f3b, mt-Co2, Dnaja1, Ndufb11, Hba-a2, Chmp5, Nefl, Arhgap21, Bcas1, Gabra5, Uqcr11, Stk39, Calr,
Ociad1, Scd, Canx, Mapt, Rpl23a, Luc7l3, Psat1, Ssb, Rpl9, Arl6ip5, Eid1, Hsp90aa1, Ttr, F5, Eif5, Tgoln2, Atp6v1d, Uba52, Cpe, Hbb-b1, Atp1b1, Snca, Atp1a2, Morf4l1, Trim2,
Tcf4, Folr1, Psap, Ppp2cb, Ttc3, mt-Cytb, H2az1, Rpl14, Rps15a, Cd63, Isca1, Rps29, Hmgn2, Mt3, Nptn, Rps11, Rps23, Rpl30, Tubb2a, Plpp3, Arhgef9, Rpl38, Serinc1, Rpl26, CRA,
Rpl27a, Atp5f1e, Spcs1, Nedd4, Mobp, Hspa8, Rpl12, Dynlrb1, Gmfb, Rpl18a, Lrrc58, Rps2-ps42, Mfrp, Nop10, Arl8b, Itm2b, Cd81, Hmgn1, Ndufb9, Sypl1, Atp6v1a, Fam171b, mt-Nd3, Rps15, B2m,
Srp14, Lmbrd1, Zfand6, Igfbp2, Rpl19, Fam107a, Serf2, Rps21, Ptn, Lamp2, Rps3a, Rps26, Rpl31, RAB1
